Organism: Mus musculus
Source: Enrichr library RNAseq Automatic GEO Signatures Mouse
Set type: genes differentially expressed between conditions of a GEO RNA-seq study

Up-regulated or higher (250):
H2-T7, H2-T13, Serpini1, Acap3, Apmap, Qrsl1, Gm15459, Ppihl, Phc1, Ppm1l, Gm14584, Lratd2, Prkcsh, Crim1, Col20a1, Chrnb1, Hmgn2-ps, Ttc13, Mcoln3, Sgk3, Igkv5-43, Bid, Ackr3, H2-T27, Prss3,
Atp1b1, Rnaset2a, Ggh, S100pbp, Gm6685, Klf5, Ogfod3, Gm13394, RP23-179K7.3, Iglj1, Gna14, Tecr, Fbxo42, Pdk1, Ppwd1, Tpm3-rs7, Gm4735, Cnppd1, Rpl35a-ps4, Cd36, Spg7, Serpine2, Hdac1-ps, H2-Q1, 2810021J22Rik,
Ddost, Gm14681, Kpna2rt, Scpep1, Igkv4-81, Ebi3, Slc25a53, Cdc14b, Igkv20-101-2, Eml2, Rbpj-ps3, Gm16042, Kit, Igkv4-56, Fam3a, Pon3, Ppfibp1, Igkv4-50, Lamc1, Pigs, Cenps, Gm4366, Gan, Ddr1, Arhgef16,
Tmem123, Igkv4-91, Glmp, Dnah1, Igkv12-89, Gnptg, Gm10182, Aqp3, Rabgap1l, Gm6728, Arhgap21, Cnot8, Trnt1, Cd59a, C4bp, Ctxnd1, H2-T5, Uprt, Pdia6, Igkv14-130, Plod3, BC004004, Srgn, Pkig, Gm5898,
Zfp383, Htatip2, Gm12191, Pdia4, Intu, Ly6d, Tapbp, Gm7889, Pigt, Rpl28, Cox7a2l, Igkv4-78, Iglc1, Rps3a2, Cort, Rpl3-ps1, Atp9a, Cd79a, Neurl1a, Calhm2, Ergic3, Ppp1r12a, Gm15772, Epcam, Iglv1,
Arhgap6, Gm10557, Ciapin1, Gm7336, Glt8d1, As3mt, Bmyc, H2bc13, Igkv4-92, Ext2, Sec11c, Tdg-ps, Cr1l, Gm44958, Pianp, Rpl35a-ps3, Gm8494, Clic5, H2-Q5, Adam19, Zbed3, Txndc16, Vcl, Igkv4-51, Syde2,
Kbtbd12, Sil1, Lax1, Entpd1, Gm10243, Lrpap1, Tmem163, Elmo3, Calhm1, Zcchc18, Igkv10-95, Prelid2, Glcci1, Hnrnpll, Adarb2, Ifnar2, Akr7a5, Alpl, Pdzd4, Leprot, H2-K1, Nedd4, Rc3h1, H2-D1, Zfp868,
Epha1, Fam117a, Qsox1, Gm5828, Igkv4-72, Erp29, Rpl35a-ps6, Nox1, Cul7, Amigo2, Tmem181c-ps, Rpl28-ps1, Btd, Cd8b1, Kiz, Evi2a, Rps3a3, Ddb2, Igkv4-57, Pinlyp, Dmd, Fndc5, Prmt7, Igkv5-45, Gm12663,
Tdg-ps2, Txndc12, Gm10039, Slc66a1, Igkv14-100, Gm8815, Zfp30, Gm7293, Gpx7, Unc13b, Gm3375, Man2a2, Ly6c1, Traf3ip3, Masp2, Il6st, Igkv4-69, Slc66a2, Eno1b, Sfi1, Rpn2, Rnf122, Rtn4ip1, Bmf, Ctsz,
Mzb1, Ahcyl, Rpl35a-ps2, Cd200, Igkv12-98, Ppp3cc, Spint2, Gm12918, Dclre1b, Fuca1, Stac2, B3galnt1, Zfp365, Pde3b, Cpq, Robo1, Gm6206, Rab30, Usp1, H2-Q2, Erlec1, Atraid, Cd24a, H2-K2, Ctse

Down-regulated or lower (250):
Ighv13-2, Gm10359, Hk2, Tdg, Pdcd1lg2, Tox3, Igkv6-14, Ptpn1, Ighv1-26, Akr1c12, Ralgds, Ighv1-15, Akap6, Igkv8-28, Ighv1-72, Ighm, Wfdc17, Rpl3, Vill, Igha, Zbtb7c, Ighv5-17, Klrb1b, Irgm2, Ppp1r3e,
Ighv1-21, Sox5, Slc37a1, Gpx3, Arl2bp, Cdk6, Igkv4-65, Cd72, Ighv2-9-1, Psd, Ighv1-85, Map3k19, Ighg2c, Bmpr1a, Egr2, Aoah, Efcab3, Jak3, Stx11, Eno1, Klra2, Ighv2-4, Dnajb13, Hvcn1, Npc1,
Ms4a6c, Ighv1-38, Tlr2, Ighv1-52, Igkv10-94, Slc3a2, Lyz1, Ighv1-48, Ighv11-2, Basp1, Frmpd2, Slco5a1, Ighv1-39, Ighv1-22, Ighj2, Ssbp4, Adap1, Gm16867, Ubash3b, Snx20, Sfn, Cysltr2, Ighv5-9, Kctd17, Ighv1-61,
Ighv6-5, Gvin1, Ighj1, Ighj3, Ighv6-6, Tagln2, Slc45a4, Ighv1-67, Myb, Ighv9-3, Arhgap31, Trim72, Fblim1, Ighv1-7, Rgs12, Hmgn2, Ighj4, Ighv1-37, Gm20730, Acaa1a, Trp73, Ighv9-1, Ighv1-18, Ighv8-12, Gm12671,
Ighv1-5, Ighv1-21-1, Ighv8-7, Cd180, Slpi, H2ac25, Ighv1-25, Ighv8-5, Fzd6, Serpinb8, Plcd3, Ighv1-55, Ighv2-5, Ighv5-15, Ighv1-80, Dusp4, Pacsin1, Fas, Kif5c, Grhl3, Ighv10-1, Eml6, Ighv14-2, Ighv1-56, Rpl26,
Mogat1, Plcd1, Csf2rb2, Ighv9-2, Ighv1-12, Plod2, Igkv6-15, Ighv1-30, Cacna1i, Ighv8-8, Ighv3-3, Iffo2, Padi2, Clec2g, Ighv14-4, Nacc2, Gas7, Ighv1-24, Gmfg, Gm11992, Gapdh, Samd11, Ahcy, Aldh3b1, Igkv3-4,
Ighv2-3, Cpeb2, Ighv3-2, Fhod3, Dusp14, Wipf3, Mri1, Icam1, Ighv5-12, Ust, Ighv1-19-1, Ighv1-74, Ak7, Ighv1-58, Ighv14-3, Ighv1-53, Psme1, Fam135a, Shtn1, Ighv1-59, Slco4a1, Ighv1-35, Ighv15-2, Rassf4, Ighv1-34,
Ighv2-7, Nes, Ighg2b, Tmem229b, Socs2, Osbpl3, Ighv1-23, Ighv1-78, Synpo2, Cbx6, Rab31, Slc26a2, 9130008F23Rik, Gabra4, Sorcs2, Sirpb1a, Nxpe4, Ighv1-77, Dnm3, Eps8l1, a, Ighv1-69, Rapgef5, Dusp2, Ighg3,
Ighv1-4, Fam3c, Gm12070, Ighg1, Ifnlr1, Ighv1-50, Nek6, Ighv1-64, Tmem176a, Smpdl3b, Ighv5-6, Pitpnc1, Slc2a6, Pttg1, Igkv8-24, Ly6a2, Parm1, Gvin-ps4, Ighv1-19, Ighv1-27, Gnb4, Aloxe3, Slc43a3, Ighv6-3, Ighv1-70,
Snx6, Myadm, Ighv2-2, Adcy4, Tmem176b, Gramd4, Ighv1-82, Irf8, Asb2, Ighv2-9, Ighv1-75, Ighv1-9, Ighv1-66, Mreg, Ighv3-6, Ighv1-81, Ighv5-16, Sh3bgrl3, Cxcr3, Hcrtr2, Rnf145, Pltp, Ahnak2, Soat2, Ighv4-1

Gene set: Lcdd Monoclonal Chain Pc GSE119048 2
Study: GSE119048
